15-delta prostaglandin J2-564
Homo sapiens, Harmonizome dataset CMAP Signatures of Differentially Expressed Genes for Small Molecules

Set type: small molecule perturbation
Association: gene-small molecule associations by differential expression of gene following small molecule perturbation
Measurement: gene expression by microarray

Increased expression (98):
- ACBD3 (acyl-CoA binding domain containing 3)
- ADAMTS1 (ADAM metallopeptidase with thrombospondin type 1 motif 1)
- ADAP1 (ArfGAP with dual PH domains 1)
- ATM (ATM serine/threonine kinase)
- AURKB (aurora kinase B)
- CA1 (carbonic anhydrase 1)
- CACFD1 (calcium channel flower domain containing 1)
- CASP4 (caspase 4)
- CCNJL (cyclin J like)
- CD22 (CD22 molecule)
- CD2BP2 (CD2 cytoplasmic tail binding protein 2)
- CD79A (CD79a molecule)
- CLN6 (CLN6 transmembrane ER protein)
- COL1A1 (collagen type I alpha 1 chain)
- CRK (CRK proto-oncogene, adaptor protein)
- DAXX (death domain associated protein)
- DHFR (dihydrofolate reductase)
- DHRS9 (dehydrogenase/reductase 9)
- DLGAP4 (DLG associated protein 4)
- DNAJB1 (DnaJ heat shock protein family (Hsp40) member B1)
- DRG2 (developmentally regulated GTP binding protein 2)
- DYSF (dysferlin)
- EGFR (epidermal growth factor receptor)
- EMD (emerin)
- ERN2 (endoplasmic reticulum to nucleus signaling 2)
- FAM168A (family with sequence similarity 168 member A)
- FKBP8 (FKBP prolyl isomerase 8)
- FUT6 (fucosyltransferase 6)
- FXR2 (FMR1 autosomal homolog 2)
- GCLM (glutamate-cysteine ligase modifier subunit)
- GNS (glucosamine (N-acetyl)-6-sulfatase)
- GPRIN2 (G protein regulated inducer of neurite outgrowth 2)
- HECW1 (HECT, C2 and WW domain containing E3 ubiquitin protein ligase 1)
- HMOX1 (heme oxygenase 1)
- HNRNPA3 (heterogeneous nuclear ribonucleoprotein A3)
- HNRNPUL2 (heterogeneous nuclear ribonucleoprotein U like 2)
- ICAM1 (intercellular adhesion molecule 1)
- IDH3G (isocitrate dehydrogenase (NAD(+)) 3 non-catalytic subunit gamma)
- IFT46 (intraflagellar transport 46)
- IL27RA (interleukin 27 receptor subunit alpha)
- JADE1 (jade family PHD finger 1)
- KDM2A (lysine demethylase 2A)
- KLHDC3 (kelch domain containing 3)
- KPNA4 (karyopherin subunit alpha 4)
- LGALS8 (galectin 8)
- LIF (LIF interleukin 6 family cytokine)
- LMNA (lamin A/C)
- MASP2 (MBL associated serine protease 2)
- MBOAT7 (membrane bound acylglycerophosphatidylinositol O-acyltransferase MBOAT7)
- MMP17 (matrix metallopeptidase 17)
- MT1E (metallothionein 1E)
- MTPAP (mitochondrial poly(A) polymerase)
- MYO15B (myosin XVB)
- NDE1 (nudE neurodevelopment protein 1)
- OGDHL (oxoglutarate dehydrogenase L)
- OGFR (opioid growth factor receptor)
- PATZ1 (POZ/BTB and AT hook containing zinc finger 1)
- PCDHGB5 (protocadherin gamma subfamily B, 5)
- PHLDB1 (pleckstrin homology like domain family B member 1)
- PIK3CD (phosphatidylinositol-4,5-bisphosphate 3-kinase catalytic subunit delta)
- PLCG1 (phospholipase C gamma 1)
- PLD2 (phospholipase D2)
- PNPLA6 (patatin like domain 6, lysophospholipase)
- PRKACA (protein kinase cAMP-activated catalytic subunit alpha)
- PTP4A3 (protein tyrosine phosphatase 4A3)
- RAB3GAP2 (RAB3 GTPase activating non-catalytic protein subunit 2)
- RAMP3 (receptor activity modifying protein 3)
- RANBP3 (RAN binding protein 3)
- RBM12B (RNA binding motif protein 12B)
- RBM15B (RNA binding motif protein 15B)
- RMND5B (required for meiotic nuclear division 5 homolog B)
- RPLP2 (ribosomal protein lateral stalk subunit P2)
- SEC24C (SEC24 homolog C, COPII component)
- SERP1 (stress associated endoplasmic reticulum protein 1)
- SGSM2 (small G protein signaling modulator 2)
- SLC17A5 (solute carrier family 17 member 5)
- SLC7A11 (solute carrier family 7 member 11)
- SLC7A8 (solute carrier family 7 member 8)
- SNW1 (SNW domain containing 1)
- SPDEF (SAM pointed domain containing ETS transcription factor)
- SRPK2 (SRSF protein kinase 2)
- STX1A (syntaxin 1A)
- TAGLN2 (transgelin 2)
- TBC1D4 (TBC1 domain family member 4)
- TMEM134 (transmembrane protein 134)
- TNFRSF25 (TNF receptor superfamily member 25)
- TRIM16 (tripartite motif containing 16)
- TRMT61A (tRNA methyltransferase 61A)
- TRRAP (transformation/transcription domain associated protein)
- UIMC1 (ubiquitin interaction motif containing 1)
- WDTC1 (WD and tetratricopeptide repeats 1)
- XPC (XPC complex subunit, DNA damage recognition and repair factor)
- ZDHHC18 (zDHHC palmitoyltransferase 18)
- ZKSCAN3 (zinc finger with KRAB and SCAN domains 3)
- ZMYM4 (zinc finger MYM-type containing 4)
- ZNF277 (zinc finger protein 277)
- ZNF43 (zinc finger protein 43)
- ZNF747 (zinc finger protein 747)

Decreased expression (98):
- C1QTNF1 (C1q and TNF related 1)
- RNF167 (ring finger protein 167)
- LMTK1 (lemur tail kinase 1)
- SNRPE (small nuclear ribonucleoprotein polypeptide E)
- DEXI (Dexi homolog)
- MXRA8 (matrix remodeling associated 8)
- PPP1CA (protein phosphatase 1 catalytic subunit alpha)
- ZMYM3 (zinc finger MYM-type containing 3)
- POLR3K (RNA polymerase III subunit K)
- SLC50A1 (solute carrier family 50 member 1)
- COMMD8 (COMM domain containing 8)
- ATP5IF1 (ATP synthase inhibitory factor subunit 1)
- ECI1 (enoyl-CoA delta isomerase 1)
- HEBP1 (heme binding protein 1)
- CST3 (cystatin C)
- PTGES2 (prostaglandin E synthase 2)
- MED9 (mediator complex subunit 9)
- H1-0 (H1.0 linker histone)
- GOLPH3 (golgi phosphoprotein 3)
- H2AC14 (H2A clustered histone 14)
- JUNB (JunB proto-oncogene, AP-1 transcription factor subunit)
- BEX1 (brain expressed X-linked 1)
- MT2A (metallothionein 2A)
- DUSP12 (dual specificity phosphatase 12)
- MTHFS (methenyltetrahydrofolate synthetase)
- DDT (D-dopachrome tautomerase)
- FOXK2 (forkhead box K2)
- NUP43 (nucleoporin 43)
- NOP14 (NOP14 nucleolar protein)
- SMYD3 (SET and MYND domain containing 3)
- CDC42EP1 (CDC42 effector protein 1)
- MTERF3 (mitochondrial transcription termination factor 3)
- KIFC1 (kinesin family member C1)
- GRIP2 (glutamate receptor interacting protein 2)
- RPS25 (ribosomal protein S25)
- SMYD5 (SMYD family member 5)
- UQCR10 (ubiquinol-cytochrome c reductase, complex III subunit X)
- RBM15 (RNA binding motif protein 15)
- BCL7C (BAF chromatin remodeling complex subunit BCL7C)
- MRPS28 (mitochondrial ribosomal protein S28)
- DDX10 (DEAD-box helicase 10)
- C11ORF48
- ANKRD49 (ankyrin repeat domain 49)
- DROSHA (drosha ribonuclease III)
- METTL22 (methyltransferase 22, Kin17 lysine)
- EMP2 (epithelial membrane protein 2)
- UROS (uroporphyrinogen III synthase)
- CPOX (coproporphyrinogen oxidase)
- PAF1 (PAF1 component of Paf1/RNA polymerase II complex)
- CYP27A1 (cytochrome P450 family 27 subfamily A member 1)
- ARL4A (ARF like GTPase 4A)
- TECR (trans-2,3-enoyl-CoA reductase)
- PPIH (peptidylprolyl isomerase H)
- RPS15A (ribosomal protein S15a)
- SNRPF (small nuclear ribonucleoprotein polypeptide F)
- GGCT (gamma-glutamylcyclotransferase)
- DBF4 (DBF4-CDC7 kinase regulatory subunit)
- HMGN3 (high mobility group nucleosomal binding domain 3)
- CHPF (chondroitin polymerizing factor)
- TAOK1 (TAO kinase 1)
- OFD1 (OFD1 centriole and centriolar satellite protein)
- CCNL1 (cyclin L1)
- GEMIN6 (gem nuclear organelle associated protein 6)
- MRPL28 (mitochondrial ribosomal protein L28)
- TOM1 (target of myb1 membrane trafficking protein)
- SAP130 (Sin3A associated protein 130)
- MARCKSL1 (MARCKS like 1)
- CA14 (carbonic anhydrase 14)
- KAT2B (lysine acetyltransferase 2B)
- ENDOG (endonuclease G)
- PLCXD1 (phosphatidylinositol specific phospholipase C X domain containing 1)
- CD151 (CD151 molecule (Raph blood group))
- THAP12 (THAP domain containing 12)
- MYBL2 (MYB proto-oncogene like 2)
- REEP4 (receptor accessory protein 4)
- SFT2D2 (SFT2 domain containing 2)
- PRRC1 (proline rich coiled-coil 1)
- COQ3 (coenzyme Q3, methyltransferase)
- DYNLL1 (dynein light chain LC8-type 1)
- KCNMB2 (potassium calcium-activated channel subfamily M regulatory beta subunit 2)
- PORCN (porcupine O-acyltransferase)
- CBY1 (chibby 1, beta catenin antagonist)
- TARBP2 (TARBP2 subunit of RISC loading complex)
- SEM1 (SEM1 26S proteasome subunit)
- PHLDA2 (pleckstrin homology like domain family A member 2)
- WDR18 (WD repeat domain 18)
- TMEM185B (transmembrane protein 185B)
- COMMD3 (COMM domain containing 3)
- SGK1 (serum/glucocorticoid regulated kinase 1)
- TMEM14A (transmembrane protein 14A)
- SCAF8 (SR-related CTD associated factor 8)
- MAGEC2 (MAGE family member C2)
- GSPT2 (G1 to S phase transition 2)
- SDC4 (syndecan 4)
- UFM1 (ubiquitin fold modifier 1)
- CKLF (chemokine like factor)
- GFOD1 (Gfo/Idh/MocA-like oxidoreductase domain containing 1)
- XPOT (exportin for tRNA)
